# Genes Down-Regulated In Influence Of Hsp90 Inhibitor On Expression In R6/2 HD Mice GSE29681

Organism: Homo sapiens
Source: Enrichr library HDSigDB Human 2021
Set type: gene signatures collected for Huntington's disease research
Resource: https://www.hdinhd.org/

Genes (171):
ACSL3, ADAM1A, ALKBH7, ANKRD10, ANKRD33B, AOPEP, ARK2C, ARPP21, ATP10A, BAG5, BANP, BBS12, BCL11A, BCOR, BFAR, BICRAL, C1QTNF4, CA7, CAMK1D, CAMKK2, CCDC141, CCDC163, CCDC28B, CCDC6, CCND3,
CDH10, CEP68, CLMN, CNTN2, CPEB2, CPSF7, CTTNBP2, DCLK1, DGKD, DGKZ, DNASE1L2, DNMT3A, DRD1, ENAH, FASTKD5, FBXW7, FGF9, FRAT1, FRAT2, FUS, GALNT7, GIMAP6, GJC1, GPI, GPR12,
GPR26, HCFC2, HIF3A, HIVEP3, HMGN3, HSD17B10, HSPA5, IGSF3, INKA2, IRF2BP2, KALRN, KCNA1, KCND3, KCNS2, KCNV1, KDM7A, KIRREL3, KLF2, KLF4, KLF7, KLF9, KLHL21, KLHL6, LCORL, LMLN,
LRP1B, LRRC4, LRRTM3, LRTM2, LSM10, LUC7L2, MALAT1, MANF, MAST4, MCHR1, MERTK, MFSD2A, MIR425, MLLT3, MRPL24, MSL1, MTSS1, MYH10, MYORG, NAV2, NEDD4L, NEURL1B, NFKBIA, NIN, NOSTRIN,
NOTCH1, NSF, PBX1, PER1, PHF10, PLK2, PNISR, PNPLA6, POLG, PPP1R3G, PPTC7, PRDX6, PRMT9, PSMD13, PTCHD1, PTCHD4, PURG, RAP2B, RAPGEF3, RBM12B, RBM24, RBM3, RC3H2, RCOR3, RERE,
RGS2, RHBDL3, RIN2, RIPOR1, RPRML, SAFB, SDC4, SET, SETSIP, SFPQ, SFXN1, SGMS1, SHC2, SLCO5A1, SMAD3, SMOX, SORBS2, SOX17, SPIRE1, SPRY2, SRGAP2, SSBP3, TAMALIN, TARDBP, TGM2,
THAP2, TIMP4, TM9SF3, TNIK, TRPS1, TSC22D3, TXNDC17, USP2, WSB2, XBP1, XDH, ZBTB16, ZBTB2, ZNF292, ZNF318, ZNF326, ZNF608, ZNF638, ZNF775, ZSWIM3, ZSWIM6

Study: GSE29681
